# KCNMB2

Organism: Homo sapiens
Source: Harmonizome dataset LINCS L1000 CMAP CRISPR Knockout Consensus Signatures
Set type: gene perturbation
Association: gene-gene associations by differential expression of gene A following perturbation of gene B
Measurement: gene expression by L1000 assay

potassium channel subfamily M regulatory beta subunit 2. MaxiK channels are large conductance, voltage and calcium-sensitive potassium channels which are fundamental to the control of smooth muscle tone and neuronal excitability. MaxiK channels can be formed by 2 subunits: the pore-forming alpha subunit and the modulatory beta subunit. The protein encoded by this gene is an auxiliary beta subunit which decreases the activation time of MaxiK alpha subunit currents. Alternative splicing results in multiple transcript variants of this gene. Additional variants are discussed in the literature, but their full length nature has not been described. [provided by RefSeq, Jul 2013] (NCBI Entrez Gene Database, 10242)

Increased expression (249):
IGFBP5, RB1, GNAS, TFF1, XPO7, COL15A1, SELE, LAMB1, PCOLCE2, CAMK2N1, PTGER4, FHL1, CNN1, CHGB, GREM1, MEIS1, NEBL, FABP4, MAGEA3, ACTG2, TLR4, AKR1B10, L1CAM, ZFP36L2, GLUL,
ACKR3, IVNS1ABP, ADAMTS1, ESD, PSCA, FOXF1, RCBTB2, PCP4, AQP1, MAB21L2, PTPRO, MMP12, IL6, SORBS1, PDE8B, FLNA, HSD11B2, MAOA, CALD1, RGS5, GABRE, RPS4Y1, HEY1, ASS1, MAP7,
MYH11, KRT13, RARRES1, PALLD, TPM2, PITX1, DPYSL3, ADAMTS5, STC1, PCK2, SPARCL1, POSTN, MXI1, FCGBP, KDM5D, LMO2, GATA6, ALDH1A2, MAB21L1, KLF9, VAMP7, ASAP2, PCK1, ARHGAP6, FABP1,
NEAT1, EHF, SOBP, CRYBG1, PRNP, LMOD1, SRPX, SLC39A14, PLPP3, CLCA4, ACTA2, GPD1L, PLCB1, IGFBP2, AK4, PDZRN3, JAM2, TSC22D1, CXCL11, AOC3, C14orf132, SPARC, CTNNAL1, COL6A3, COG5,
GPX3, UBR5, SERPINA3, GREB1, CST1, YBX1, PPP1R13B, RAB25, USP3, SULF1, NUSAP1, PLA2G2A, GASK1B, SLC12A1, ACP3, GALNT12, MAF, PRAME, SLC25A46, SLC24A3, CRABP2, GJA1, EHBP1, ETFB, TCAF1,
SPRR3, EDN3, CLU, DAXX, LUM, CXCL10, IGFBP6, IFI16, PBX1, GULP1, CNR1, A2M, SLC16A1, ATP1A1, CA12, S100A10, ATAD2, PLTP, PODXL, MCAM, SSX2IP, UBE3B, MEN1, LAMA4, CHKB,
DDAH2, EEF1A2, TSPAN6, VLDLR, ESRP1, TPH1, SLC2A10, EIF1AY, YPEL5, DSP, CCNB1, CA4, JCAD, MREG, RBBP4, AREG, COBLL1, CRIP2, ROBO1, GRB7, COL6A1, ADM, MAP1LC3B, FRS2, FZD3,
FLT3, GBP2, FKBP5, ADIRF, STON1, NELL1, SLCO2A1, MTUS1, LGALS4, CPE, USP34, STX12, ATP2B4, SH3YL1, TFPI, ADH1B, MSMB, PRELID3B, KRT19, EDNRA, HLTF, ALDOB, USP9Y, FERMT2, SLC2A5,
PFKL, SELENBP1, WNK1, SPRED2, EPB41L4B, INSM1, VIP, GANAB, IMPDH2, EPCAM, BTF3P11, FMO1, SLC25A3, ATP6AP1, HIRA, UQCRC2, RCAN1, PLAT, VDAC2, CYP27B1, G6PD, HAND2-AS1, TNS1, EFEMP1, MSMO1,
CETN2, MBD2, ME2, DUOX2, TCF21, MEP1A, GALNT14, MFAP5, NRCAM, ANXA2, PDIA3, SORD, NR2F1, PRKACB, SFRP1, PTHLH, VWA8, TTC3, IDH3A, SYNM, CCL11, INTS6, PDE1A, MOB1A

Decreased expression (249):
TLCD3A, LSM5, LGALS13, CHI3L1, MEF2C, DAPK1, MICAL2, STK10, DLK1, ACTA1, AZGP1, SIRT3, RELB, SELL, TNNI2, MYL1, CCN2, CKM, ZBTB18, TMEM45A, PRKCB, S100A12, ICAM2, TNNC2, ITPR3,
SYNE1, BIN1, MYBPC1, TTN, LST1, TARP, TNNC1, CD48, GPX4, KLHL41, MYO6, BGN, TUBA4A, LAPTM4B, CAPN3, CASP10, MB, CXCL14, IL32, RETREG1, FXYD5, MMP9, APOC1, ANKRD10, HOMER3,
EXT1, IFITM2, ARID4A, HAL, ALOX15B, CCP110, SLN, NSG1, PRDX2, COMP, CYP2B6, ADGRG2, ZNF593, RIN3, MYL2, AK1, CLC, FRZB, CYB5R1, REC8, PON2, GSTP1, SMC1A, VPS37B, KRT1,
UQCR11, RBM3, MRPL23, PADI2, FGFR1, KAZN, CCNA2, ANXA4, CSF2RB, SERPINB9, SELPLG, COL2A1, PWWP3A, ARHGDIB, FPR1, EIF1AX, GNAO1, HLA-DQA1, RNF167, MYL11, PID1, MSRB1, KRT17, IFI6, IFNAR2,
BASP1, S100A11, ADORA2B, CHP1, GLS, TPSAB1, RYR1, IL7R, EDF1, PPIE, C4BPA, ELN, BCL2L1, PTPRE, TNFRSF1B, CD55, POLR2L, MFAP3L, DEGS1, HLA-DOB, NINJ2, IRX5, NFE2L3, SPON1, NFATC3,
NRIP3, PXDN, CLEC7A, TNNI1, CD4, NPTX2, TSPO, UGCG, CAMP, ALOX5, XYLT1, MNAT1, ZBTB20, LGR5, EVI2A, ABHD6, KRT16, TPPP3, CRYM, RNF19B, CIT, TMEM63A, IARS2, FGFR3, CD52,
PLS3, CTSG, PTGES, PSMD13, ABCC3, NCF4, MPC2, TUBB4A, AK5, PDGFC, QPCT, PIN1, UPP1, GSAP, DSC1, PRDX4, PLXNC1, PAEP, NENF, PPBP, CSRP3, MYL5, PRODH, ASRGL1, CAMKK2,
RAB9A, DRAP1, TIMM13, NAV3, TYROBP, RUFY3, PRG2, DYSF, ATP5ME, ANPEP, DPM3, NUDCD3, NLRP2, SNX10, TALDO1, TICAM1, CFP, PLBD1, CTDSPL, PIP4K2A, LGALS2, PSMD2, DNM3, STUB1, RNASE1,
LSM7, MICU2, RAB27A, XIC, TASL, ENO3, BTBD3, GALNT6, RHOB, NDE1, LRRC15, SPAG1, MSN, MYOZ1, OPHN1, CYP27A1, ISG15, KEAP1, ERBB4, GPR37, KCNS3, TMEM87A, F2RL1, PELI1, DUSP7,
TNK2, FOXJ1, DOCK9, LPCAT1, MYH2, CERS4, CALML5, ACSL1, ZNF721, CHST2, PPIF, CYP2A6, OAZ1, LMNB2, MEA1, COA3, MYOT, ANXA3, ADCY2, SDC1, SIX1, CCL19, SLC2A6, HOXC6

Link: https://ncbi.nlm.nih.gov/gene/10242
